Organism: Mus musculus
Source: Enrichr library HDSigDB Mouse 2021
Set type: gene signatures collected for Huntington's disease research
Resource: https://www.hdinhd.org/

Genes (21):
- Il17rb (interleukin 17 receptor B)
- Prdm16 (PR domain containing 16)
- Celf4 (CUGBP, Elav-like family member 4)
- Rufy3 (RUN and FYVE domain containing 3)
- Farp1 (FERM, ARH/RhoGEF and pleckstrin domain protein 1)
- Btnl9 (butyrophilin-like 9)
- Stk17b (serine/threonine kinase 17b (apoptosis-inducing))
- Pax6 (paired box 6)
- Galnt16 (polypeptide N-acetylgalactosaminyltransferase 16)
- Ltn1 (listerin E3 ubiquitin protein ligase 1)
- Lrrc4c (leucine rich repeat containing 4C)
- Slc25a37 (solute carrier family 25, member 37)
- Papln (papilin, proteoglycan-like sulfated glycoprotein)
- Chpt1 (choline phosphotransferase 1)
- Ston2 (stonin 2)
- Ak4 (adenylate kinase 4)
- Tgfb2 (transforming growth factor, beta 2)
- Fgfr1op2 (FGFR1 oncogene partner 2)
- Nphp3 (nephronophthisis 3 (adolescent))
- Fra10ac1 (FRA10A associated CGG repeat 1)
- Boc (BOC cell adhesion associated, oncogene regulated)

Gene list: Genes Up-Regulated In HD Grade 4 Markers In Human Frontal Lobe (HG-U133B) GSE3790
Study: GSE3790
